# LJP008 HT29 24H-(+)-JQ1-10

Organism: Homo sapiens
Source: Enrichr library LINCS L1000 Chem Pert
Set type: genes differentially expressed after treatment with a drug or compound
Resource: https://clue.io/

Up-regulated or higher (96):
BAG3, FUCA1, HSPA6, HEG1, H1-2, CYFIP2, CTSB, RBP4, RETREG1, FABP4, ARG2, SCPEP1, PDE8B, ANKRD10, SAT1, TAX1BP1, RRAGC, BTG1, MSX1, UBE2A, PCSK1N, SLC2A3, UCP2, H2AC6, ATF3,
DNAJB1, TESC, RTN3, SPOCK1, DDX3Y, FZD7, HEXIM1, CDC42BPA, CASP2, CES1, SQSTM1, MTSS1, NEU1, KRT15, P4HA2, PAPSS1, H2BC12, PNKP, CASP7, CIRBP, ALDH3A2, GPATCH8, H2BC5, CTSL, PRR7,
RPS4Y1, MALT1, MAF, DUSP14, NQO1, BZW2, CCNG2, PRAME, BEX1, GRN, KIF2C, GNAI2, TXNRD1, PERP, H2BC12L, SWAP70, SYNE3, CDKN1A, BRD2, MAP1LC3B, NBPF10, PSAP, LCN2, FAM50A, CD24,
STXBP1, ZNF185, CEMIP2, MMP10, CD36, MAGEA4, NPC2, PALLD, GPX3, JAG1, CALM1, MAN1A1, LGMN, STX7, CAP1, IFI6, TUBA1A, WASHC4, HSPA1A, ABCB6, HMOX1

Down-regulated or lower (121):
- GATM (glycine amidinotransferase)
- WT1 (WT1 transcription factor)
- HS3ST1 (heparan sulfate-glucosamine 3-sulfotransferase 1)
- LRRC17 (leucine rich repeat containing 17)
- SLC5A6 (solute carrier family 5 member 6)
- PDGFC (platelet derived growth factor C)
- CFH (complement factor H)
- IFITM1 (interferon induced transmembrane protein 1)
- DCTD (dCMP deaminase)
- LY6E (lymphocyte antigen 6 family member E)
- NME4 (NME/NM23 nucleoside diphosphate kinase 4)
- ABCE1 (ATP binding cassette subfamily E member 1)
- RPL22 (ribosomal protein L22)
- RGS1 (regulator of G protein signaling 1)
- CADPS2 (calcium dependent secretion activator 2)
- EMILIN1 (elastin microfibril interfacer 1)
- NDP (norrin cystine knot growth factor NDP)
- SPRY2 (sprouty RTK signaling antagonist 2)
- AREG (amphiregulin)
- SNRPA1 (small nuclear ribonucleoprotein polypeptide A')
- PCLAF (PCNA clamp associated factor)
- NME1 (NME/NM23 nucleoside diphosphate kinase 1)
- TFPI (tissue factor pathway inhibitor)
- PXMP2 (peroxisomal membrane protein 2)
- PAICS (phosphoribosylaminoimidazole carboxylase and phosphoribosylaminoimidazolesuccinocarboxamide synthase)
- CYBRD1 (cytochrome b reductase 1)
- AQP1 (aquaporin 1 (Colton blood group))
- IGL (immunoglobulin lambda locus)
- HSPE1 (heat shock protein family E (Hsp10) member 1)
- SNRPE (small nuclear ribonucleoprotein polypeptide E)
- NR1H2 (nuclear receptor subfamily 1 group H member 2)
- OLFML3 (olfactomedin like 3)
- TACSTD2 (tumor associated calcium signal transducer 2)
- ADGRL2 (adhesion G protein-coupled receptor L2)
- NDUFAF4 (NADH:ubiquinone oxidoreductase complex assembly factor 4)
- HSPD1 (heat shock protein family D (Hsp60) member 1)
- EIF1AX (eukaryotic translation initiation factor 1A X-linked)
- ARHGDIB (Rho GDP dissociation inhibitor beta)
- TIMM9 (translocase of inner mitochondrial membrane 9)
- RFC3 (replication factor C subunit 3)
- PNN (pinin, desmosome associated protein)
- GRWD1 (glutamate rich WD repeat containing 1)
- GINS2 (GINS complex subunit 2)
- SLC35F2 (solute carrier family 35 member F2)
- RPL31 (ribosomal protein L31)
- STEAP3 (STEAP3 metalloreductase)
- EREG (epiregulin)
- METTL1 (methyltransferase 1, tRNA methylguanosine)
- CRYZ (crystallin zeta)
- ADGRE5 (adhesion G protein-coupled receptor E5)
- BCAT1 (branched chain amino acid transaminase 1)
- HSPB1 (heat shock protein family B (small) member 1)
- RBP1 (retinol binding protein 1)
- IFITM2 (interferon induced transmembrane protein 2)
- DUT (deoxyuridine triphosphatase)
- DPT (dermatopontin)
- CXCL9 (C-X-C motif chemokine ligand 9)
- MAFF (MAF bZIP transcription factor F)
- DKK1 (dickkopf Wnt signaling pathway inhibitor 1)
- CALB1 (calbindin 1)
- TSPAN8 (tetraspanin 8)
- LDHB (lactate dehydrogenase B)
- ACAT1 (acetyl-CoA acetyltransferase 1)
- SRI (sorcin)
- SRPRB (SRP receptor subunit beta)
- PTS (6-pyruvoyltetrahydropterin synthase)
- COL6A1 (collagen type VI alpha 1 chain)
- MECOM (MDS1 and EVI1 complex locus)
- LPAR1 (lysophosphatidic acid receptor 1)
- PYCR1 (pyrroline-5-carboxylate reductase 1)
- POLR1G (RNA polymerase I subunit G)
- TSPAN6 (tetraspanin 6)
- PIP (prolactin induced protein)
- CCNA2 (cyclin A2)
- C3 (complement C3)
- RSL1D1 (ribosomal L1 domain containing 1)
- HPGD (15-hydroxyprostaglandin dehydrogenase)
- TSPAN4 (tetraspanin 4)
- WDR12 (WD repeat domain 12)
- STRA13
- AADAC (arylacetamide deacetylase)
- MYC (MYC proto-oncogene, bHLH transcription factor)
- SLC27A2 (solute carrier family 27 member 2)
- LOXL1 (lysyl oxidase like 1)
- RPS21 (ribosomal protein S21)
- NR2F2 (nuclear receptor subfamily 2 group F member 2)
- SRM (spermidine synthase)
- CHEK1 (checkpoint kinase 1)
- MCM6 (minichromosome maintenance complex component 6)
- XBP1 (X-box binding protein 1)
- COL6A2 (collagen type VI alpha 2 chain)
- MYO5C (myosin VC)
- PDLIM1 (PDZ and LIM domain 1)
- IGLL3P (immunoglobulin lambda like polypeptide 3, pseudogene)
- TMEM109 (transmembrane protein 109)
- SUV39H1 (SUV39H1 histone lysine methyltransferase)
- XIST (X inactive specific transcript)
- BCHE (butyrylcholinesterase)
- HOPX (HOP homeobox)
- KRT18 (keratin 18)
- SLC1A3 (solute carrier family 1 member 3)
- DPH2 (diphthamide biosynthesis 2)
- C7 (complement C7)
- GYPC (glycophorin C (Gerbich blood group))
- SOX4 (SRY-box transcription factor 4)
- MTHFD1 (methylenetetrahydrofolate dehydrogenase, cyclohydrolase and formyltetrahydrofolate synthetase 1)
- FEZ2 (fasciculation and elongation protein zeta 2)
- NOP16 (NOP16 nucleolar protein)
- GPR37 (G protein-coupled receptor 37)
- C1R (complement C1r)
- UBXN8 (UBX domain protein 8)
- GUSBP11 (GUSB pseudogene 11)
- POLE2 (DNA polymerase epsilon 2, accessory subunit)
- HMGCS1 (3-hydroxy-3-methylglutaryl-CoA synthase 1)
- JMJD6 (jumonji domain containing 6, arginine demethylase and lysine hydroxylase)
- TRBC1 (T cell receptor beta constant 1)
- AQP3 (aquaporin 3 (Gill blood group))
- DEPTOR (DEP domain containing MTOR interacting protein)
- FXYD5 (FXYD domain containing ion transport regulator 5)
- MRPL3 (mitochondrial ribosomal protein L3)
- GALNT7 (polypeptide N-acetylgalactosaminyltransferase 7)
